CRCGN008_HEPG2_24H:L09
Homo sapiens, Harmonizome dataset Carcinogenome Chemical Perturbation Carcinogenicity Signatures

acetamide 10.4 um perturbation at 24 h in HEPG2 (Carcinogenome)

Set type: small molecule perturbation
Association: gene-small molecule perturbation associations by differential expression of gene following small molecule perturbation
Measurement: gene expression by L1000 assay

Increased expression (19):
INPP4B, UBQLN2, ST3GAL5, NR1H2, NMU, PPARG, CHN1, SSBP2, CCNF, WDR7, GATA2, STXBP2, GSTZ1, HEBP1, PAF1, IGHMBP2, TBP, IKZF1, PSMD8

Decreased expression (16):
- CCNB2 (cyclin B2)
- DHRS7 (dehydrogenase/reductase 7)
- PPP2R3C (protein phosphatase 2 regulatory subunit B''gamma)
- YME1L1 (YME1 like 1 ATPase)
- GET1 (guided entry of tail-anchored proteins factor 1)
- OXA1L (OXA1L mitochondrial inner membrane insertase)
- SPAG4 (sperm associated antigen 4)
- STAT1 (signal transducer and activator of transcription 1)
- CCNB1 (cyclin B1)
- SENP6 (SUMO specific peptidase 6)
- FHL2 (four and a half LIM domains 2)
- ALDH1A1 (aldehyde dehydrogenase 1 family member A1)
- ALDH7A1 (aldehyde dehydrogenase 7 family member A1)
- C5 (complement C5)
- REC8 (REC8 meiotic cohesin complex component)
- PDIA5 (protein disulfide isomerase family A member 5)
